Perturb_7651_KD_JAZF1_SRP297944
Homo sapiens, Harmonizome dataset PerturbAtlas Signatures of Differentially Expressed Genes for Gene Perturbations

KD perturbation targeting JAZF1 in HeLa Kyoto(Cervix carcinoma cells) cell line (Study accession: SRP297944) (PerturbAtlas)

Set type: gene perturbation
Association: gene-gene perturbation associations by differential expression of gene A following perturbation of gene B
Measurement: gene expression by RNA-seq

Increased expression (1):
EIF3G

Decreased expression (1):
CLBA1
